Organism: Homo sapiens
Source: Enrichr library LINCS L1000 Chem Pert
Set type: genes differentially expressed after treatment with a drug or compound
Resource: https://clue.io/

Up-regulated or higher (25):
ATMIN CYP2E1 ATP6V0A1 PTMA IFT81 JMJD7 IGFALS NPR1 CCDC30 KRT38 MVP ZNF329 IMPDH1 NR4A2 KRT31 IPPK ITCH FERMT2 ASCC3 MEAK7 PLA2G2E EAPP NCKAP1 C5 AMPH

Down-regulated or lower (13):
ADGRE5, ADRB3, ALOX5AP, AMDHD2, APEH, ASIC2, BBIP1, BEX4, CACNA1I, CLTA, FAM153A, FKBP14, NRIP1

Gene set: CPC012 HT29 6H-12k-516s-10.0
